Gene list: CPC006 MCF7 24H-BRD-K53903639-80.0
Species: Homo sapiens
Database: Enrichr library LINCS L1000 Chem Pert
Set type: genes differentially expressed after treatment with a drug or compound
Resource: https://clue.io/

Up-regulated or higher (112):
- ZNF132 (zinc finger protein 132)
- CLEC16A (C-type lectin domain containing 16A)
- ACOX1 (acyl-CoA oxidase 1)
- ISYNA1 (inositol-3-phosphate synthase 1)
- HS3ST1 (heparan sulfate-glucosamine 3-sulfotransferase 1)
- ATP6V0A1 (ATPase H+ transporting V0 subunit a1)
- CAPRIN1 (cell cycle associated protein 1)
- GTPBP8 (GTP binding protein 8)
- TCF21 (transcription factor 21)
- KAZN (kazrin, periplakin interacting protein)
- ARHGEF4 (Rho guanine nucleotide exchange factor 4)
- ENSA (endosulfine alpha)
- ZNF79 (zinc finger protein 79)
- ABI2 (abl interactor 2)
- PGAM1 (phosphoglycerate mutase 1)
- SHC1 (SHC adaptor protein 1)
- C2CD2L (C2CD2 like)
- YME1L1 (YME1 like 1 ATPase)
- IGF1R (insulin like growth factor 1 receptor)
- DICER1 (dicer 1, ribonuclease III)
- NR3C1 (nuclear receptor subfamily 3 group C member 1)
- ZNF787 (zinc finger protein 787)
- ZNHIT6 (zinc finger HIT-type containing 6)
- CYP2E1 (cytochrome P450 family 2 subfamily E member 1)
- ACOT9 (acyl-CoA thioesterase 9)
- ENDOU (endonuclease, poly(U) specific)
- APEH (acylaminoacyl-peptide hydrolase)
- KAT2B (lysine acetyltransferase 2B)
- ALPG (alkaline phosphatase, germ cell)
- L1CAM (L1 cell adhesion molecule)
- FOXN3 (forkhead box N3)
- CMAS (cytidine monophosphate N-acetylneuraminic acid synthetase)
- IQGAP1 (IQ motif containing GTPase activating protein 1)
- AVIL (advillin)
- ASB6 (ankyrin repeat and SOCS box containing 6)
- IL21R (interleukin 21 receptor)
- ZNHIT2 (zinc finger HIT-type containing 2)
- ICAM3 (intercellular adhesion molecule 3)
- NVL (nuclear VCP like)
- CCDC144A (coiled-coil domain containing 144A)
- SNX6 (sorting nexin 6)
- CHRD (chordin)
- ITSN1 (intersectin 1)
- BPESC1 (blepharophimosis, epicanthus inversus and ptosis candidate 1)
- CD3E (CD3 epsilon subunit of T-cell receptor complex)
- PLS1 (plastin 1)
- FZD9 (frizzled class receptor 9)
- KCNK7 (potassium two pore domain channel subfamily K member 7)
- EHD3 (EH domain containing 3)
- ABHD2 (abhydrolase domain containing 2, acylglycerol lipase)
- BRD3OS (BRD3 opposite strand)
- CCDC7 (coiled-coil domain containing 7)
- AQP1 (aquaporin 1 (Colton blood group))
- PRB1 (proline rich protein BstNI subfamily 1)
- CAD (carbamoyl-phosphate synthetase 2, aspartate transcarbamylase, and dihydroorotase)
- APPBP2 (amyloid beta precursor protein binding protein 2)
- ZNF862 (zinc finger protein 862)
- FGFR4 (fibroblast growth factor receptor 4)
- HLA-F-AS1 (HLA-F antisense RNA 1)
- ARHGAP26 (Rho GTPase activating protein 26)
- MARS1 (methionyl-tRNA synthetase 1)
- OSBPL7 (oxysterol binding protein like 7)
- IGF2R (insulin like growth factor 2 receptor)
- PTPN12 (protein tyrosine phosphatase non-receptor type 12)
- LOX (lysyl oxidase)
- HSPA13 (heat shock protein family A (Hsp70) member 13)
- IMPG1 (interphotoreceptor matrix proteoglycan 1)
- BLK (BLK proto-oncogene, Src family tyrosine kinase)
- DDX31 (DEAD-box helicase 31)
- DDR1 (discoidin domain receptor tyrosine kinase 1)
- PECR (peroxisomal trans-2-enoyl-CoA reductase)
- ACAA2 (acetyl-CoA acyltransferase 2)
- ZNF783 (zinc finger protein 783)
- ITGB3 (integrin subunit beta 3)
- LHX1 (LIM homeobox 1)
- INO80B (INO80 complex subunit B)
- APOE (apolipoprotein E)
- ADH5 (alcohol dehydrogenase 5 (class III), chi polypeptide)
- RELB (RELB proto-oncogene, NF-kB subunit)
- FBXO24 (F-box protein 24)
- GCAT (glycine C-acetyltransferase)
- GAPDH (glyceraldehyde-3-phosphate dehydrogenase)
- FEV (FEV transcription factor, ETS family member)
- ELP3 (elongator acetyltransferase complex subunit 3)
- CBX8 (chromobox 8)
- AKR1C3 (aldo-keto reductase family 1 member C3)
- ABHD6 (abhydrolase domain containing 6, acylglycerol lipase)
- MTMR1 (myotubularin related protein 1)
- F11R (F11 receptor)
- CREM (cAMP responsive element modulator)
- ZYX (zyxin)
- IQGAP2 (IQ motif containing GTPase activating protein 2)
- PMM2 (phosphomannomutase 2)
- CDC20 (cell division cycle 20)
- COLGALT2 (collagen beta(1-O)galactosyltransferase 2)
- RNH1 (ribonuclease/angiogenin inhibitor 1)
- BICD2 (BICD cargo adaptor 2)
- ZSCAN12 (zinc finger and SCAN domain containing 12)
- AGRN (agrin)
- PROM1 (prominin 1)
- COPZ1 (coat protein complex I subunit zeta 1)
- CYLD (CYLD lysine 63 deubiquitinase)
- CLN8 (CLN8 transmembrane ER and ERGIC protein)
- CBLB (Cbl proto-oncogene B)
- DTX2 (deltex E3 ubiquitin ligase 2)
- RAD54L2 (RAD54 like 2)
- HIC2 (HIC ZBTB transcriptional repressor 2)
- ATF7IP (activating transcription factor 7 interacting protein)
- MARCKS (myristoylated alanine rich protein kinase C substrate)
- CPNE6 (copine 6)
- VPS26C (VPS26 endosomal protein sorting factor C)
- CAPG (capping actin protein, gelsolin like)

Down-regulated or lower (25):
ANKHD1, ARMC8, ATP2A3, BCL6, BMP2K, CDHR5, CELA2B, CEP97, DUSP4, EED, FBLN2, FXYD3, GABRG2, GUCY1A2, HNRNPC, IKBKE, IL1B, MNAT1, RPS6, SHB, STAT5B, TGFBR2, TMCO1, TRAM2, UBE3C
